Gene set: Pentamidine (isethionate)_AsPC-1
Species: Homo sapiens
Database: Harmonizome dataset Tahoe Therapeutics Tahoe 100M Perturbation Atlas
Description: Pentamidine (isethionate) perturbation in AsPC-1 cell line (Tahoe Therapeutics)
Set type: drug perturbation
Association: gene-drug perturbation associations by differential expression of gene following drug perturbation
Measurement: gene expression by RNA-seq

Increased expression (100):
- POTEF (POTE ankyrin domain family member F)
- NDRG1 (N-myc downstream regulated 1)
- PSD3 (pleckstrin and Sec7 domain containing 3)
- EZR (ezrin)
- TSC22D2 (TSC22 domain family member 2)
- UBA6 (ubiquitin like modifier activating enzyme 6)
- FLNB (filamin B)
- BAIAP2L1 (BAR/IMD domain containing adaptor protein 2 like 1)
- GLS2 (glutaminase 2)
- ERRFI1 (ERBB receptor feedback inhibitor 1)
- ITGA6 (integrin subunit alpha 6)
- MPRIP (myosin phosphatase Rho interacting protein)
- PABPC1 (poly(A) binding protein cytoplasmic 1)
- ATP2B4 (ATPase plasma membrane Ca2+ transporting 4)
- ITPRID2 (ITPR interacting domain containing 2)
- ARHGAP42 (Rho GTPase activating protein 42)
- GRB10 (growth factor receptor bound protein 10)
- VIM (vimentin)
- PCBP2 (poly(rC) binding protein 2)
- CAPRIN2 (caprin family member 2)
- UACA (uveal autoantigen with coiled-coil domains and ankyrin repeats)
- KTN1 (kinectin 1)
- APLP2 (amyloid beta precursor like protein 2)
- AKAP13 (A-kinase anchoring protein 13)
- HIVEP2 (HIVEP zinc finger 2)
- RNASE1 (ribonuclease A family member 1, pancreatic)
- ETS1 (ETS proto-oncogene 1, transcription factor)
- RPS2 (ribosomal protein S2)
- KCMF1 (potassium channel modulatory factor 1)
- RCOR1 (REST corepressor 1)
- ADAM9 (ADAM metallopeptidase domain 9)
- SLC38A2 (solute carrier family 38 member 2)
- EEF2 (eukaryotic translation elongation factor 2)
- SEMA3C (semaphorin 3C)
- NFAT5 (nuclear factor of activated T cells 5)
- SLC20A1 (solute carrier family 20 member 1)
- FOSL1 (FOS like 1, AP-1 transcription factor subunit)
- DIAPH1 (diaphanous related formin 1)
- TNFRSF6B (TNF receptor superfamily member 6b)
- RIOK3 (RIO kinase 3)
- CRIM1 (cysteine rich transmembrane BMP regulator 1)
- MCL1 (MCL1 apoptosis regulator, BCL2 family member)
- ZSWIM6 (zinc finger SWIM-type containing 6)
- NAB1 (NGFI-A binding protein 1)
- LDHA (lactate dehydrogenase A)
- SLC2A1 (solute carrier family 2 member 1)
- CCNY (cyclin Y)
- HERC4 (HECT and RLD domain containing E3 ubiquitin protein ligase 4)
- AREG (amphiregulin)
- TMEM164 (transmembrane protein 164)
- ACTR3 (actin related protein 3)
- CDH17 (cadherin 17)
- MYOF (myoferlin)
- PICALM (phosphatidylinositol binding clathrin assembly protein)
- SERTAD2 (SERTA domain containing 2)
- SLK (STE20 like kinase)
- OPTN (optineurin)
- BNIP3L (BCL2 interacting protein 3 like)
- CCDC88A (coiled-coil and HOOK domain protein 88A)
- PIP4K2A (phosphatidylinositol-5-phosphate 4-kinase type 2 alpha)
- TRIO (trio Rho guanine nucleotide exchange factor)
- RPS3 (ribosomal protein S3)
- PEAR1 (platelet endothelial aggregation receptor 1)
- LUC7L3 (LUC7 like 3 pre-mRNA splicing factor)
- LAMA4 (laminin subunit alpha 4)
- TPM3 (tropomyosin 3)
- CD9 (CD9 molecule)
- WWC1 (WW and C2 domain containing 1)
- ACTN4 (actinin alpha 4)
- CCNL1 (cyclin L1)
- NCOR2 (nuclear receptor corepressor 2)
- KRT8 (keratin 8)
- FOSB (FosB proto-oncogene, AP-1 transcription factor subunit)
- NPTN (neuroplastin)
- RTN4 (reticulon 4)
- INTS6 (integrator complex subunit 6)
- ERBIN (erbb2 interacting protein)
- MBNL1 (muscleblind like splicing regulator 1)
- CARD16 (caspase recruitment domain family member 16)
- TGM2 (transglutaminase 2)
- MYO1E (myosin IE)
- MED13L (mediator complex subunit 13L)
- TBC1D8 (TBC1 domain family member 8)
- WASF2 (WASP family member 2)
- DNAJB6 (DnaJ heat shock protein family (Hsp40) member B6)
- S100A10 (S100 calcium binding protein A10)
- DSPP (dentin sialophosphoprotein)
- C12orf75 (chromosome 12 open reading frame 75)
- MSN (moesin)
- IGF2BP2 (insulin like growth factor 2 mRNA binding protein 2)
- ITGB4 (integrin subunit beta 4)
- DPYSL2 (dihydropyrimidinase like 2)
- MEF2D (myocyte enhancer factor 2D)
- HNRNPA1 (heterogeneous nuclear ribonucleoprotein A1)
- CPNE8 (copine 8)
- TOP1 (DNA topoisomerase I)
- KMT2E (lysine methyltransferase 2E (inactive))
- HDGF (heparin binding growth factor)
- TPM2 (tropomyosin 2)
- BCL2L1 (BCL2 like 1)

Decreased expression (100):
LAMB3, ARPC1A, TPT1, TXNRD1, SMURF1, ARPC1B, DHRS9, CD55, HSPA5, TMSB10, F3, AHNAK, CALM2, TM4SF1, YWHAZ, ZMYND8, HSP90B1, ITGA2, FTL, LMO7, SACK1A, RRBP1, BZW1, TPM4, KDM3A,
KLK10, RABGEF1, CLMP, TXNIP, ARPC2, ARFGEF2, RPS24, EXT1, ANTXR2, FERMT1, DSG2, WSB1, RAD21, RPL35A, PLAUR, CD2AP, SEC31A, PGK1, HDLBP, RSL1D1, CAP1, RPLP1, AK1, KLF6, ARF1,
CALU, PJA2, TMEM263, GCC2, UBC, IER3, HLA-E, AP3B1, LMTK2, DNTTIP1, CDCP1, CANX, THBD, NDFIP1, SEMA4B, MYL12A, SEPTIN10, UBE2I, MTDH, COG5, NT5C2, USP34, UBE2B, HNRNPU, PRSS3,
TAOK3, COPB1, MINDY2, NPC1, MORF4L2, ERC2, POLR2A, MIDN, HSP90AA1, CD63, GORASP2, HM13, IFI16, THSD4, P4HA1, CLINT1, NFE2L2, SKAP2, ANKIB1, PTMA, SAMD9, RPL34, SP100, SF3B2, YWHAB
